BRD-K86856088_UNC0638_HEPG2_24_h_3.33_um
Homo sapiens, Harmonizome dataset LINCS L1000 CMAP Signatures of Differentially Expressed Genes for Small Molecules

Set type: small molecule perturbation
Association: gene-small molecule associations by differential expression of gene following small molecule perturbation
Measurement: gene expression by L1000 assay

Increased expression (54):
- MDFIC (MyoD family inhibitor domain containing)
- ATG3 (autophagy related 3)
- ST18 (ST18 C2H2C-type zinc finger transcription factor)
- PALLD (palladin, cytoskeletal associated protein)
- CXCL13 (C-X-C motif chemokine ligand 13)
- AKR1C1 (aldo-keto reductase family 1 member C1)
- PERP (p53 apoptosis effector related to PMP22)
- HMGCS1 (3-hydroxy-3-methylglutaryl-CoA synthase 1)
- CCND2 (cyclin D2)
- WLS (Wnt ligand secretion mediator)
- TP53I3 (tumor protein p53 inducible protein 3)
- WNT5A (Wnt family member 5A)
- ATP1A2 (ATPase Na+/K+ transporting subunit alpha 2)
- EBP (EBP cholestenol delta-isomerase)
- KLF4 (KLF transcription factor 4)
- PTCH1 (patched 1)
- TSPAN8 (tetraspanin 8)
- S100A10 (S100 calcium binding protein A10)
- MAFB (MAF bZIP transcription factor B)
- ZNF589 (zinc finger protein 589)
- TSPAN7 (tetraspanin 7)
- RARRES2 (retinoic acid receptor responder 2)
- SPINK1 (serine peptidase inhibitor Kazal type 1)
- CEACAM5 (CEA cell adhesion molecule 5)
- ALDOC (aldolase, fructose-bisphosphate C)
- FBLN1 (fibulin 1)
- STC2 (stanniocalcin 2)
- 1060P11.3
- SQSTM1 (sequestosome 1)
- CD52 (CD52 molecule)
- LCN2 (lipocalin 2)
- FDFT1 (farnesyl-diphosphate farnesyltransferase 1)
- CD55 (CD55 molecule (Cromer blood group))
- CEACAM6 (CEA cell adhesion molecule 6)
- TM4SF1 (transmembrane 4 L six family member 1)
- TTR (transthyretin)
- PROM1 (prominin 1)
- KYNU (kynureninase)
- RND3 (Rho family GTPase 3)
- CLDN1 (claudin 1)
- TMEM97 (transmembrane protein 97)
- MGP (matrix Gla protein)
- ZNF423 (zinc finger protein 423)
- CES1 (carboxylesterase 1)
- RBP4 (retinol binding protein 4)
- ANXA2 (annexin A2)
- C1orf116 (chromosome 1 open reading frame 116)
- ADIRF (adipogenesis regulatory factor)
- LMO3 (LIM domain only 3)
- EPAS1 (endothelial PAS domain protein 1)
- CYP51A1 (cytochrome P450 family 51 subfamily A member 1)
- GHR (growth hormone receptor)
- RUNX1T1 (RUNX1 partner transcriptional co-repressor 1)
- ARL4C (ARF like GTPase 4C)

Decreased expression (25):
PUF60, NUSAP1, CA12, YBX3, TPM4, PLAT, AQP3, POLG2, STK17B, CRYAB, NVL, CA2, THY1, EEF1D, WT1, FCER1A, MATN2, BAD, CALML5, KRT14, NTRK2, PTPRE, KCNJ15, HSPA2, PCLAF
